Set: CPC014 SKB 24H-BRD-K19220233-10.0
Species: Homo sapiens
Database: Enrichr library LINCS L1000 Chem Pert
Set type: genes differentially expressed after treatment with a drug or compound
Resource: https://clue.io/

Up-regulated or higher (72):
ABCC6 ADSL AGER ALDH1A3 ALDOB ANK2 APBB2 APOA1 ASAP2 ATOSB ATP2A3 ATP6V0C ATXN2L BAZ2A BBIP1 BBX BLTP1 CALU CAND1 CAND2 CCNC CCND2 CDC14B CDK10 CHML
CLCNKB CLN8 DICER1 DIPK2B ELK4 ERBIN GLRX GNRHR GPRASP3 GYG2 HLF HMGN2 HUNK ITGA2B KAT7 KCNJ12 KHDRBS3 KLHL20 KLK13 MAPKBP1 MPP3 MRPL24 MYO1F NOX4 NPR2
NUFIP1 OR7C1 PPAN PPIB PRDM5 PRKCI PRY PSMA7 PTPRJ SHTN1 TCF12 TG TGM2 TMPRSS3 TPI1 UBOX5 UTP14A XK ZNF132 ZNF493 ZSCAN18 ZSCAN2

Down-regulated or lower (106):
- ADH5 (alcohol dehydrogenase 5 (class III), chi polypeptide)
- DNALI1 (dynein axonemal light intermediate chain 1)
- CHRNG (cholinergic receptor nicotinic gamma subunit)
- ADD1 (adducin 1)
- RHOV (ras homolog family member V)
- NREP (neuronal regeneration related protein)
- AMACR (alpha-methylacyl-CoA racemase)
- CHIC2 (cysteine rich hydrophobic domain 2)
- COQ8A (coenzyme Q8A)
- CORO1A (coronin 1A)
- PHGDH (phosphoglycerate dehydrogenase)
- HSPH1 (heat shock protein family H (Hsp110) member 1)
- CRYZ (crystallin zeta)
- RBM15B (RNA binding motif protein 15B)
- ZNF586 (zinc finger protein 586)
- SGCB (sarcoglycan beta)
- CHMP6 (charged multivesicular body protein 6)
- C6orf120 (chromosome 6 open reading frame 120)
- DCP1A (decapping mRNA 1A)
- SYNGR3 (synaptogyrin 3)
- PLEKHH3 (pleckstrin homology, MyTH4 and FERM domain containing H3)
- BMP7 (bone morphogenetic protein 7)
- BCR (BCR activator of RhoGEF and GTPase)
- NOP14-AS1 (NOP14 antisense RNA 1)
- STAT3 (signal transducer and activator of transcription 3)
- TCEA2 (transcription elongation factor A2)
- AMPD3 (adenosine monophosphate deaminase 3)
- TCERG1 (transcription elongation regulator 1)
- CALML5 (calmodulin like 5)
- GRB10 (growth factor receptor bound protein 10)
- ACKR5 (atypical chemokine receptor 5)
- EML3 (EMAP like 3)
- CHM (CHM Rab escort protein)
- BNIP3L (BCL2 interacting protein 3 like)
- MAPKAPK2 (MAPK activated protein kinase 2)
- METRN (meteorin, glial cell differentiation regulator)
- PLS1 (plastin 1)
- LHX1 (LIM homeobox 1)
- SMIM8 (small integral membrane protein 8)
- DUSP22 (dual specificity phosphatase 22)
- CCL25 (C-C motif chemokine ligand 25)
- PARP1 (poly(ADP-ribose) polymerase 1)
- CASP3 (caspase 3)
- CUL4B (cullin 4B)
- JADE2 (jade family PHD finger 2)
- CREB1 (cAMP responsive element binding protein 1)
- CNOT4 (CCR4-NOT transcription complex subunit 4)
- GTF3A (general transcription factor IIIA)
- ATF6 (activating transcription factor 6)
- CTNND1 (catenin delta 1)
- CRBN (cereblon)
- KLF9 (KLF transcription factor 9)
- HMGCR (3-hydroxy-3-methylglutaryl-CoA reductase)
- PTK2B (protein tyrosine kinase 2 beta)
- ZMYM2 (zinc finger MYM-type containing 2)
- GYS1 (glycogen synthase 1)
- SORBS3 (sorbin and SH3 domain containing 3)
- PSMD2 (proteasome 26S subunit ubiquitin receptor, non-ATPase 2)
- CTSD (cathepsin D)
- CPOX (coproporphyrinogen oxidase)
- CREBBP (CREB binding lysine acetyltransferase)
- ASGR1 (asialoglycoprotein receptor 1)
- CYP4A11 (cytochrome P450 family 4 subfamily A member 11)
- FAP (fibroblast activation protein alpha)
- ACO2 (aconitase 2)
- DUS2 (dihydrouridine synthase 2)
- DSN1 (DSN1 component of MIS12 kinetochore complex)
- COASY (Coenzyme A synthase)
- DNAH3 (dynein axonemal heavy chain 3)
- HOXD10 (homeobox D10)
- HFE (homeostatic iron regulator)
- ADM (adrenomedullin)
- NOSIP (nitric oxide synthase interacting protein)
- RECK (reversion inducing cysteine rich protein with kazal motifs)
- SLC25A14 (solute carrier family 25 member 14)
- CALM1 (calmodulin 1)
- MISP (mitotic spindle positioning)
- FOXA2 (forkhead box A2)
- ALDH7A1 (aldehyde dehydrogenase 7 family member A1)
- BSPRY (B-box and SPRY domain containing)
- HPRT1 (hypoxanthine phosphoribosyltransferase 1)
- FKSG49 (hepatocellular carcinoma-associated antigen HCA25b)
- CD63 (CD63 molecule)
- ENTREP3 (endosomal transmembrane epsin interactor 3)
- CENPC (centromere protein C)
- BHLHE40 (basic helix-loop-helix family member e40)
- ADAMTS2 (ADAM metallopeptidase with thrombospondin type 1 motif 2)
- GMFB (glia maturation factor beta)
- KLHL21 (kelch like family member 21)
- ABCC6 (ATP binding cassette subfamily C member 6)
- SOX11 (SRY-box transcription factor 11)
- SMC1A (structural maintenance of chromosomes 1A)
- AUP1 (AUP1 lipid droplet regulating VLDL assembly factor)
- CCDC144A (coiled-coil domain containing 144A)
- PPP1CA (protein phosphatase 1 catalytic subunit alpha)
- ENGASE (endo-beta-N-acetylglucosaminidase)
- MAMLD1 (mastermind like domain containing 1)
- NUS1P3 (NUS1 pseudogene 3)
- HSD17B11 (hydroxysteroid 17-beta dehydrogenase 11)
- FNBP1 (formin binding protein 1)
- HABP4 (hyaluronan binding protein 4)
- DDX19A (DEAD-box helicase 19A)
- CD47 (CD47 molecule)
- IGHM (immunoglobulin heavy constant mu)
- CSNK1A1 (casein kinase 1 alpha 1)
- HGFAC (HGF activator)
